Organism: Homo sapiens
Source: Enrichr library LINCS L1000 Chem Pert
Set type: genes differentially expressed after treatment with a drug or compound
Resource: https://clue.io/

Up-regulated or higher (6):
IGF2BP2, IMPG1, KRT4, RB1, SPICE1, TBC1D1

Down-regulated or lower (8):
APC2 DHX29 AKR1C1 BCAT1 TMCO1 KNOP1 GYPA ZNHIT2

Gene set: CPC001 VCAP 6H-nemonapride-10.0
